Organism: Homo sapiens
Source: Enrichr library LINCS L1000 Chem Pert
Set type: genes differentially expressed after treatment with a drug or compound
Resource: https://clue.io/

Up-regulated or higher (66):
ABHD5 ACLY ADH5 AKT3 ALG12 AP3S2 ARHGAP19 ARHGAP22 ARHGAP25 BATF BCKDHB BTF3P11 C2CD5 C6orf47 CCNH CGREF1 COCH COPZ2 CPA4 CRIM1 CRTC3 CRY2 CTF1 CTRB2 CUL5
DBP DENR DLEC1 DLGAP4 DPF2 DPT DSG2 EDA EHMT1 ELAVL1 ETF1 FERMT2 FOXG1 GAR1 GLP2R GNAT1 GNL3L GPD2 GYS1 HADHB IGF2R IL6ST ILK IQGAP1 LHX1
MNAT1 MTCL1 MVB12B NAXD NOLC1 NOTCH1 PARD3 PLEKHH3 PTK2B REEP4 RETREG2 SGF29 SOX11 ZNF839 ZNRF4 ZRSR2

Down-regulated or lower (25):
ALDOA, ARPP19, CA5BP1, CALM1, CCNC, CD27, CDH4, CDKN2A, CHML, CLEC1B, CUL9, DENND5B, GTF2E2, IGFBP1, IGFBP2, ITIH4, LARP1, MOK, PDIA6, RELB, SMYD3, ZWILCH, ZWINT, ZXDB, ZXDC

Gene list: CPC019 HA1E 6H-BRD-K68007270-10.0
